Organism: Homo sapiens
Source: Enrichr library LINCS L1000 Chem Pert
Set type: genes differentially expressed after treatment with a drug or compound
Resource: https://clue.io/

Up-regulated or higher (58):
- TPD52L1 (TPD52 like 1)
- DNM1L (dynamin 1L)
- LCN2 (lipocalin 2)
- PIK3IP1 (phosphoinositide-3-kinase interacting protein 1)
- RETREG1 (reticulophagy regulator 1)
- PRKACB (protein kinase cAMP-activated catalytic subunit beta)
- DEPTOR (DEP domain containing MTOR interacting protein)
- MTSS1 (MTSS I-BAR domain containing 1)
- JUP (junction plakoglobin)
- CD44 (CD44 molecule (IN blood group))
- LXN (latexin)
- H2BC12L (H2B clustered histone 12 like)
- S100A8 (S100 calcium binding protein A8)
- TACSTD2 (tumor associated calcium signal transducer 2)
- KAT6B (lysine acetyltransferase 6B)
- PDZK1IP1 (PDZK1 interacting protein 1)
- SERPINI1 (serpin family I member 1)
- CXCL14 (C-X-C motif chemokine ligand 14)
- PSD3 (pleckstrin and Sec7 domain containing 3)
- SEL1L3 (SEL1L family member 3)
- CPB1 (carboxypeptidase B1)
- PCK2 (phosphoenolpyruvate carboxykinase 2, mitochondrial)
- LTBP2 (latent transforming growth factor beta binding protein 2)
- IGHM (immunoglobulin heavy constant mu)
- H2AC6 (H2A clustered histone 6)
- RPS6KA2 (ribosomal protein S6 kinase A2)
- APLP2 (amyloid beta precursor like protein 2)
- AZGP1 (alpha-2-glycoprotein 1, zinc-binding)
- NTRK2 (neurotrophic receptor tyrosine kinase 2)
- TSC22D3 (TSC22 domain family member 3)
- TCF4 (transcription factor 4)
- VLDLR (very low density lipoprotein receptor)
- ADD3 (adducin 3)
- RAB40B (RAB40B, member RAS oncogene family)
- SGK1 (serum/glucocorticoid regulated kinase 1)
- TRIM22 (tripartite motif containing 22)
- PPP1R3C (protein phosphatase 1 regulatory subunit 3C)
- SPARC (secreted protein acidic and cysteine rich)
- PLIN2 (perilipin 2)
- H1-2 (H1.2 linker histone, cluster member)
- ISG20 (interferon stimulated exonuclease gene 20)
- FUCA1 (alpha-L-fucosidase 1)
- CD52 (CD52 molecule)
- GDF15 (growth differentiation factor 15)
- TXNIP (thioredoxin interacting protein)
- SLC1A1 (solute carrier family 1 member 1)
- SDC4 (syndecan 4)
- MEF2C (myocyte enhancer factor 2C)
- RNASET2 (ribonuclease T2)
- MAOA (monoamine oxidase A)
- EDEM1 (ER degradation enhancing alpha-mannosidase like protein 1)
- SESN1 (sestrin 1)
- TFPI (tissue factor pathway inhibitor)
- H2BC12 (H2B clustered histone 12)
- RGS4 (regulator of G protein signaling 4)
- H2BC21 (H2B clustered histone 21)
- MUC1 (mucin 1, cell surface associated)
- AGTR1 (angiotensin II receptor type 1)

Down-regulated or lower (45):
CCNA2 CDKN3 PFN2 CENPE AURKB GBP1 MKI67 CDK1 FOSL1 CCNF AURKA PSRC1 RPA3 SERPINE2 KIF18B KIF4A SPINK1 DKK1 CDC20 CX3CR1 KIF14 BIRC5 TARP NIBAN1 TYRP1
PBK FCGR3B MAL MAD2L1 USP6NL KHDRBS3 SLC37A4 HMGB2 POLE2 ASPM BEX3 PTGDS ZBTB18 EIF1AY HPGD IGFBP4 HAL CAV1 IL1R2 SORL1

Gene list: LJP006 HCC515 24H-PF-562271-3.33
